Events ck various substrates biological, PMC5968562 (Table2)
Homo sapiens, Enrichr library Table Mining of CRISPR Studies

Study: PMC5968562
Set type: hits from tables of published CRISPR screens

Genes (9):
- AGO2 (argonaute RISC catalytic component 2)
- HNRNPC (heterogeneous nuclear ribonucleoprotein C)
- IFNAR1 (interferon alpha and beta receptor subunit 1)
- IFNGR1 (interferon gamma receptor 1)
- KDM1A (lysine demethylase 1A)
- PHLPP1 (PH domain and leucine rich repeat protein phosphatase 1)
- RAPGEF2 (Rap guanine nucleotide exchange factor 2)
- RXRA (retinoid X receptor alpha)
- TUT1 (terminal uridylyl transferase 1, U6 snRNA-specific)
